CPC002 PC3 6H-kb-r7943 mesylate-10.0
Homo sapiens, Enrichr library LINCS L1000 Chem Pert

Set type: genes differentially expressed after treatment with a drug or compound
Resource: https://clue.io/

Up-regulated or higher (39):
- ADCYAP1 (adenylate cyclase activating polypeptide 1)
- ADH5 (alcohol dehydrogenase 5 (class III), chi polypeptide)
- ALG8 (ALG8 alpha-1,3-glucosyltransferase)
- ALOX5AP (arachidonate 5-lipoxygenase activating protein)
- ANXA11 (annexin A11)
- APEH (acylaminoacyl-peptide hydrolase)
- ARID5B (AT-rich interaction domain 5B)
- ATXN7L1 (ataxin 7 like 1)
- AURKA (aurora kinase A)
- BBX (BBX high mobility group box domain containing)
- BCR (BCR activator of RhoGEF and GTPase)
- BMP10 (bone morphogenetic protein 10)
- C5 (complement C5)
- CARMIL1 (capping protein regulator and myosin 1 linker 1)
- CASP6 (caspase 6)
- CAT (catalase)
- CDC25B (cell division cycle 25B)
- CEP83 (centrosomal protein 83)
- CFH (complement factor H)
- CHMP1B (charged multivesicular body protein 1B)
- CLDN7 (claudin 7)
- CORIN (corin, serine peptidase)
- DHRS12 (dehydrogenase/reductase 12)
- DLEC1 (DLEC1 cilia and flagella associated protein)
- DPM2 (dolichyl-phosphate mannosyltransferase subunit 2, regulatory)
- DSG2 (desmoglein 2)
- DTL (denticleless E3 ubiquitin protein ligase adapter)
- ESR1 (estrogen receptor 1)
- FRS2 (fibroblast growth factor receptor substrate 2)
- ILK (integrin linked kinase)
- NIPSNAP1 (nipsnap homolog 1)
- NOS3 (nitric oxide synthase 3)
- PPP2R3C (protein phosphatase 2 regulatory subunit B''gamma)
- PRKACA (protein kinase cAMP-activated catalytic subunit alpha)
- RAE1 (ribonucleic acid export 1)
- TARBP1 (tRNA guanosine 2 -O-methyltransferase TARBP1)
- TBC1D31 (TBC1 domain family member 31)
- VAV3 (vav guanine nucleotide exchange factor 3)
- ZNF821 (zinc finger protein 821)

Down-regulated or lower (13):
- ARL2BP (ARF like GTPase 2 binding protein)
- CUL9 (cullin 9)
- HTR3A (5-hydroxytryptamine receptor 3A)
- LAX1 (lymphocyte transmembrane adaptor 1)
- MOG (myelin oligodendrocyte glycoprotein)
- MRPL24 (mitochondrial ribosomal protein L24)
- NPAS1 (neuronal PAS domain protein 1)
- OR10J1 (olfactory receptor family 10 subfamily J member 1)
- P2RY13 (purinergic receptor P2Y13)
- PPIA (peptidylprolyl isomerase A)
- SEC23A (SEC23 homolog A, COPII component)
- ZWILCH (zwilch kinetochore protein)
- ZWINT (ZW10 interacting kinetochore protein)
